# UBLCP1

Organism: Homo sapiens
Source: Harmonizome dataset CM4AI KOLF21J CRISPRi Gene Perturbation Atlas
Set type: gene perturbation
Association: gene-gene perturbation associations by differential expression of gene A following perturbation of gene B
Measurement: gene expression by RNA-seq

ubiquitin-like domain containing CTD phosphatase 1.  (NCBI Entrez Gene Database, 134510)

Increased expression (223):
ZNF436, CLEC12A, OR52H1, SLC16A11, PPBP, CYP2E1, RAX, HGD, ABHD16B, CCNB3, PDZD9, SLFN11, FAM90A26, OR2A5, KLF17, FAM153A, HBA2, USH1G, SYCP1, MAMSTR, GJA9, SIX1, TMPRSS11D, CCL5, DSG3,
TCP11, WNT8B, HBZ, ATOH8, ATOH1, PRDM13, CPLX4, SP6, GSTT2, SPACA3, CRX, CRH, SULT1A3, SIGLEC9, SIRT4, GPR22, HCRTR2, TRIM72, ANKRD34A, SFTPD, ABCG5, C3orf22, ITIH2, SPMIP9, GIPC3,
FIMP1, PDC, SLC1A7, APOBEC3A, SMPX, PROC, NHLH1, MYEOV, DOK2, SMIM41, CCDC198, CIMIP4, FAM240A, CPNE8-AS1, CIMAP1D, MYMK, TMEM272, LHFPL7, LY6L, SEPTIN12, CLXN, ZNF441, GPR37L1, PTH, EXOC3L1,
NPFF, FAM186A, C1QTNF2, SIM2, NPNT, ULBP1, PTP4A1, CD79A, SAMD15, PABPC1L2A, IMPG1, ARL14EPL, GATA5, GATA4, CCDC42, PRG3, PCDHGC4, NPIPB8, PNPLA1, ZAR1L, FOXD3, HES2, TBC1D21, ANKRD63, IL21R,
BPIFB2, WFDC1, PKDREJ, SERINC4, NIPAL4, PSKH2, GABRR1, FIBIN, C11orf91, KLHL1, MAPK11, APOF, PDCL2, LRRC43, DNAJB13, SMKR1, GRIN1, ZNF703, OPRK1, EFCAB9, TBXA2R, ENTPD2, PCDHGA4, SOSTDC1, HAND2,
LGALS14, NAT1, RIPK3, GPR149, OTP, CLEC18B, CXorf58, SMPD1, STRC, ADGRD1, SERPINA9, TEKT2, KISS1, KLK12, CHRNA6, CHIT1, ITGA11, CRYBA1, TMEM31, CTSF, TEX29, CAMK2A, NFE2, STOML3, CD3G,
ISLR2, OR6B1, ADRA1B, DCST1, NKPD1, SLX1B, SGK2, ANGPTL5, KCNK15, GPRC5D, KCNH4, POTEF, LAMP5, TRPM1, POTEJ, KRTAP5-2, ACKR3, DHRS2, C12orf42, LRRC74A, LAT, DNAH2, DENND4C, TLCD3A, SGO2,
PPP1R12C, CHRNA9, KIAA2012, CDC20B, SLC1A2, SPDYE2B, ATXN3, AMY2B, PADI1, SEMG1, TBC1D23, HPS4, PCMTD1, CLCN1, PEX5, NUP93, TP53BP2, ZC3H6, TCEAL3, PEX10, KPNA2, STEAP2, AGFG1, HDAC10, TRIM3,
LEFTY1, CDC25C, NUDT11, CORO2A, GALNT10, TXNDC12, PTDSS2, ADK, PPP2R5A, NHSL1, MYO6, CSMD1, NTAN1, GRM4, PSMC3, C4orf51, CACNB4, PRKN, AVIL, DNM3, UCMA, ZNF618, MMP26

Decreased expression (88):
TMPRSS5, PCDH1, FSCN3, MEIOB, GPRC5A, ST18, ABCA12, CARD6, TBX22, DMP1, MAGIX, ICAM1, NRG2, DCST2, RASA4B, PRSS36, STOML1, BMP2, SPHK1, SLC46A3, SLC22A14, EYA4, CCDC121, CCDC158, HSD11B1,
PAH, MYH7B, MYLK4, NMBR, MEIS1, FLACC1, SAXO4, DRC1, PLAC8, GRIN3B, PIWIL2, ZGLP1, WFDC6, WDR93, CNGB3, RUMY3, DDA1, B3GALT4, EPB41L3, DMAC2, ST8SIA5, RBM28, TRMT10B, IFT140, PAQR9,
PLPP6, TFE3, NDUFV1, FAM50B, TMEM54, CATSPER4, COL6A3, IFT56, KCNQ4, ZNF280B, CLDN19, RHBDL1, C9orf43, ALDH16A1, PRPF38A, PRSS27, PITPNM1, SPN, AP5S1, DENND2D, EML4, SOX9, KRIT1, WSB2, SAXO1,
LSM11, IL1RAP, FH, SUMO4, STAC2, LPAR4, ARMC8, NTPCR, VCF1, MAP2K5-DT, NCAPG2, PPP1CC, PDE3B
